Set: 3hr methylene dianiline
Species: Rattus norvegicus
Database: Enrichr library TG GATES 2020
Set type: genes differentially expressed in rat or human cells and tissues after a compound
Resource: https://toxico.nibiohn.go.jp/english/

Genes (440):
Zfp212 Zeb2 Tmtc1 Ppcs Slc25a29 Tcf7l2 Slc16a10 Atf3 Impact Srsf6 Slc38a2 Cep170 Sds Tsr1 Zdhhc23 Tob1 Zfp467 Rnf144b Nr1i2 Cdc50b Rtp3 Nnmt Colec11 Amot Slc7a2
Nolc1 Cdkl5 Zbtb35 Ube2b Klf12 Sox6 Nifk Rfx5 Elovl6 Mvd Snx24 Timm8a1 Afap1l2 Tsku Tbccd1 Arl4a Micu3 Klf15 Nectin2 Nip7 Slc22a8 Dact2 Arl11 Tnrc18 Ccnd2
Gadd45a Cebpb Cers6 Edem1 Gas5 Pde4b Greb1l Gsap Cirbp Cdc42ep1 Phlda3 Rab38 Fndc3a Fbxo27 C11h21orf91 Tnfrsf12a Hrk Hdac11 Nudt4 Prps2 Ctps1 Plxna2 Ctdsp2 Hexim1 Slc49a4
Pdzrn3 Trim26 Kank1 G0s2 Fbxo30 Bcl2l1 Rb1 Tppp Ube2g2 Wsb1 Abhd13 Klhl26 Irs2 Ctsl Pvr Ccdc24 Jund Spring1 Zmynd8 Insig1 LOC102546432 Asl Ceacam1 Cited2 Mid1ip1
Vipas39 ALDR5 Pptc7 Fstl1 Nr1h4 Dtx4 Irf6 Ttpal Shld2 Coq10b Adamts9 Nol8 Chd7 Klf3 Rhob Rnf144a Dipk2a Trib1 Tdo2 Olfml1 Gch1 IRGM1 Polr1f Tank Btg2
Flvcr2 Slc1a4 Actn4 Hyls1 Tsc22d2 Fmo2 Prelp Mllt3 Limk2 Inhba Mrpl47 Cipc Rassf1 Jun Sema3d Rnmt Rbm34 Pak1ip1 Mdm2 Wrn Pmepa1 Thoc5 Aspg Golph3l Serpina5
Prkaa1 Spsb1 LOC102554026 Lrig3 Klf6 Hacl1 Atl2 Efna1 Mapk6 Cdc37l1 Msmo1 Adra2b Prkd3 Apobec1 Irgm2 Pabpc1l2a Onecut2 Ccdc120 Rora Stk17b Casp12 Kif21a Zfp385b Zmiz2 Tmt1b
Ston2 Nim1k Slc25a15 Nop56 Slc16a6 Tent4a LOC102550606 Trim47 Cds2 Foxa2 Cxcl10 Cdkn1a Lrig1 Rassf3 Socs2 Srsf5 Ppargc1a Cyp26a1 Tnfaip3 Bcdin3d Rgs16 Arhgef37 Cxcl2 Cxcl1 Dlc1
Ell2 GM28035 Eif1a Rapgef5 Zfp697 ZFP750 Myorg Dnaaf9 Lyst Zfand5 Bckdhb Srxn1 Lhx2 Cyp1a1 Crebrf Pcsk9 Fmo3 Higd1a Pdk4 Giot1 Cdk14 Epb41 Ccl21 Cyp7a1 Smarca2
Gadd45b Atrn Ppat Zfhx3 Pdp2 Klhl25 Vcpip1 Paxip1 Igfbp1 Dock10 Tollip Slc25a25 Card10 Hspb8 Maff Rgs2 Nfil3 Donson Slc10a2 Mtss1 Foxo1 Slc25a51l1 Enc1 Hspa1a Rchy1
Gipc3 Ddx21 Slc25a32 Efna5 Lox Trim5 Mbnl2 Ptpn21 Pth1r Atxn7l1 Txnrd1 Wasl Nr0b2 Id4 Myo1b Akr1b15 Gnb5 Gask1b Pla2g12a Dcaf13 Fkbp5 Ramp1 Ccn2 Slc34a2 Hnrnpdl
Got1 Zfp612 Cry2 Rtn4rl1 Hip1 Mafg Hivep1 Rell1 Elk3 Mcpt1 Snrnp48 Retreg1 Por Dnmbp Egr1 Cdip1 Anapc2 Tbc1d15 Adipor2 Ncapd2 Tsc22d1 Chd1l Alpl Itsn1 Klf9
Zfp639 Sesn2 Gucy1b1 Sdc4 Epb41l5 Dusp6 Sik1 Eif4e3 Baiap2l1 Cks2 Ttc1 Rad17 Fchsd2 Angptl4 Usp2 Banp Noct Ndufaf4 Alas1 Kcnk5 Slc25a33 Fbxo5 Ciapin1 St6galnac4 Dguok
Ddx20 Otub2 Il1r1 Tat Clec4a3 C5h1orf210 Zbtb4 Adap2 Mturn Cxcl11 Rbm14 Cyp26b1 Nfkbiz Xiap Lima1 Rreb1 Slc7a1 Skil Anks4b Syncrip Bhlha15 Pttg1ip Kitlg Myo18a Slc20a1
Cybb Gtpbp4 Phaf1 Khnyn Pnrc1 Stk11 N4bp2l1 Cxcl12 LOC100912041 Cyp8b1 Azin1 Hmgcs1 Palmd LOC100910558 Mtmr7 Lpin1 Lurap1l Nasp Ptpn3 Adamts1 Ppara Hes1 Ier2 Irs3 Rprm
LOC100912167 Pigu Junb Sprtn Lin7a Fam222a Gja4 Slc41a3 Wipf1 Fgf21 Dram1 Gdf15 Atp1b1 Csnk1d Otud4 Ppp2r2b Cebpd Tnk2 Zbtb22 Nrep Nfe2 Bcl2l11 Arrdc3 Ppp1r15a Purg
Dst Slc2a1 LOC100910424 Tent5a Zfp395 Ccl26 Taf4b Ppfibp2 Pla2g4a Rarb Gpr68 Foxh1 Hectd2 Mrps31 Sod3 Ifrd1 Tp53inp1 Srsf4 Thbd Wdr43 Il6r Ankrd33b Inhbe Ppargc1b Csrnp1
Mak16 Pld1 Zfand2a Hnf4a Ccl24 LOC100909928 Sox4 Phf21a Tbc1d14 Inpp5b Senp2 Ptgis C1h19orf12 Mfsd2a Rhpn2
